BRD-A43155244_-666_MCF7_6.0_h_10.0_um
Homo sapiens, Harmonizome dataset LINCS L1000 CMAP Signatures of Differentially Expressed Genes for Small Molecules

Set type: small molecule perturbation
Association: gene-small molecule associations by differential expression of gene following small molecule perturbation
Measurement: gene expression by L1000 assay

Increased expression (47):
1060P11.3, ABHD4, APPBP2, ATF3, AXL, BTG2, CAST, CLU, DNAJB1, DUSP2, EDNRA, EMX2, FOSL1, GADD45A, GULP1, H1-2, H2BC8, HEPH, HIC2, HMOX1, HPCAL1, HSPA6, HSPH1, IL1R2, JUN,
LDHB, LEF1, LOC100505650, MAFF, MAPKAPK5, MICAL2, NR4A2, NT5E, ODC1, PCSK1, PHLDA1, PRAME, RGCC, SCG5, SERPINH1, SIK1, SLC7A11, SRGN, TXNIP, TXNRD1, WNT5A, ZFP36

Decreased expression (29):
- ARPP19 (cAMP regulated phosphoprotein 19)
- ATP1B1 (ATPase Na+/K+ transporting subunit beta 1)
- B3GNT1
- BAMBI (BMP and activin membrane bound inhibitor)
- CA12 (carbonic anhydrase 12)
- CANT1 (calcium activated nucleotidase 1)
- GALNT6 (polypeptide N-acetylgalactosaminyltransferase 6)
- GATA3 (GATA binding protein 3)
- GINS1 (GINS complex subunit 1)
- HPGD (15-hydroxyprostaglandin dehydrogenase)
- KRT14 (keratin 14)
- KRT23 (keratin 23)
- LAPTM4B (lysosomal protein transmembrane 4 beta)
- MREG (melanoregulin)
- MRTFB (myocardin related transcription factor B)
- NFIB (nuclear factor I B)
- NFKBIA (NFKB inhibitor alpha)
- NRIP1 (nuclear receptor interacting protein 1)
- PCNA (proliferating cell nuclear antigen)
- PPP2R5E (protein phosphatase 2 regulatory subunit B'epsilon)
- SCAND1 (SCAN domain containing 1)
- SLC39A6 (solute carrier family 39 member 6)
- SOX4 (SRY-box transcription factor 4)
- SPDEF (SAM pointed domain containing ETS transcription factor)
- TACSTD2 (tumor associated calcium signal transducer 2)
- TNFSF10 (TNF superfamily member 10)
- TOP2A (DNA topoisomerase II alpha)
- UBE2C (ubiquitin conjugating enzyme E2 C)
- ZNF91 (zinc finger protein 91)
